Gene set: imatinib DB00619 human GSE20876 sample 2510
Species: Homo sapiens
Database: Enrichr library Drug Perturbations from GEO
Study: GSE20876
Set type: genes differentially expressed after treatment with a drug or compound
Resource: http://www.ncbi.nlm.nih.gov/geo/

Up-regulated or higher (427):
RAB13, TMEM126A, TENT4A, BCAT1, SELENOF, HOXA9, RPL18AP3, PTTG1IP, TIPARP, DMXL1, STAT5A, RPS29, ZNF738, ARL6IP1, YPEL5, LINC01003, TOMM20, ITM2B, ATP6V1E1, SHLD2, HLA-DRB5, RPL9, RPL35, BNIP3L, TPRKB,
RPL36, STAM, BTN3A2, PABPC3, SLC25A6, LOC286052, CTCF, TARBP1, MGC70870, NOP53, CCNG1, PRR11, MT-CO3, H3P6, CSNK2B, NCOA7, ZBTB26, NCOA4, CDC123, NACA, BIRC2, EPB41L4A-AS1, ITGB3BP, KHDC4, RPL14,
ARL8B, RPS26, BEX2, ANKRD27, BANP, RPS21, MOB1B, C6orf62, RPL7A, CEP170, MORF4L1, METTL9, DERA, TMEM167B, EVI2A, RPL17, ZNF184, NME1-NME2, DSPP, SNRPD3, CBX3, PNRC2, ID2B, EIF1B, CAP1,
AK3, KARS1, PKD1P1, RGPD8, TBCA, FAM8A1, DPM1, RPN2, SNHG6, PSMB4, SF3B1, CCM2, RPL8, GOLGA8A, PPP1CC, NRIP1, SET, TRIM73, RSAD2, GIMAP2, HNRNPA3, ERBIN, AZIN1, RSRP1, E2F3,
HNRNPA2B1, UBA3, RPL28, SRSF5, RPL36AL, BTBD1, LOC440983, RPLP0, EEF1B2, HEBP1, ZNF146, ANP32A, CSDE1, SARAF, TCEAL4, LOC283683, RPL22, UBE4A, COPB1, DAD1, EEF1A1P9, RPS17, H4C3, PTMA, PDLIM1,
MRPL3, SNX3, MT-ATP6, CHMP5, COL24A1, CDKN1B, MT-CO1, CCDC6, MT-ND6, MALAT1, RBM22, UBA52, SRP14, UBR1, HSPBAP1, RELL1, ANKRD36, SLC38A2, C3orf80, EPS15, ARL6IP5, PSMA6, FKSG49, NDUFS2, RB1,
ZNF354B, LOC100510649, VPS4B, SNX6, LXN, ETS2, TOMM7, LOC100505497, MGME1, TMEM60, RPL30, PRKAR2B, HSD17B11, SP140L, FBL, LINC01002, CDCA7L, NEAT1, VPS26A, WBP1L, HLTF, CPA3, AHRR, VAMP8, BMI1,
GOLGA8G, KPNA2, EBAG9, FAHD1, MTIF2, RPLP0P6, NAE1, PAN3, DDX21, MRPS24, PIK3CB, NR3C1, PF4, TMSB4X, CPSF3, DOCK11, ISCU, ANP32B, SDCBP, DKFZP586I1420, GOLGA6L5P, MEST, FANCL, MRFAP1, SPCS2P4,
PSMA1, RGS18, PSMC6, LGALS1, NBPF14, RACK1, CAT, SAT1, SLC40A1, ATP5MJ, OSBPL9, MT-ND4, ARHGEF6, HADHB, FAM30A, RPS19, LMO2, STXBP5, RPF2, MEF2C, MT-CO2, LOC100505728, TOP2B, TUBB, ARPC2,
RTRAF, ARHGEF19, ABHD17B, LOC100286895, INTS8, HMGCR, DPF2, RPS3, RPS6, SORL1, SEC62, MTPAP, PROM1, ADNP, ORAI3, GMFG, MAPK6, TMEM258, LOC728903, NUSAP1, STAG2, UBTD1, MINPP1, TMEM123, YWHAQ,
DNAJC9, CMPK2, LAMTOR5, RPL18, SLC71A1, ATP5PB, RPL39, LINC00537, APOBEC3B, DCP1B, SDR39U1, UCP2, RPS9, S100PBP, CEP350, FOLR1, DPYSL2, RTN4, UFC1, HMGN1, THOC7, TMT1A, GID8, STIL, PSTPIP2,
DUSP22, NOP58, TSPAN13, SEC24B, RPL31, TALDO1, RAN, DEK, IARS1, NOL11, RPUSD4, H2BC12, RPL27, NDUFA8, CKS2, RPL4, TNS3, SMC4, ATP1B3, ZSCAN29, HPGDS, LOC100506728, ATP2C1, PITPNB, EIF2S3,
AP3M1, FTH1, GOLGA8H, ACTG1, DNAJC6, RPL29, DYNLT1, TNFAIP8, HDHD2, CYTOR, CPOX, EDEM1, PRKACB, SLTM, PABPC1, FASTKD1, RPL36A, PPIB, CGGBP1, RPS5, DROSHA, MRPL53, SACM1L, COXFA4, TRIM22,
CREG1, TAL1, CYFIP1, ZWILCH, MYH10, RHOT1, ATP6V1A, RPSA, HIF1A, RPL3, CD46, WDR11, GADD45A, LTA4H, LOC100289333, TRIM24, CRLF3, RPS25, RPL5, ZNF721, AKR1C3, RPS2, RPS20, PPT1, TMEM263,
SNHG1, RAB2B, ATP9A, RPL6, HOXB2, ZNF711, HBG2, SOCS2, CNIH1, EIF3E, GABARAP, DNAJC1, ACTR3, UBL5, HMMR, RBM6, EIF2A, TRAPPC8, KTN1, OAZ1, FRG1, HERC2P9, CENATAC, XRCC2, PTMAP5,
GTF2IP1, HMGB2, FAM13B, DCAF6, ARMCX6, LUC7L3, DDHD2, LOC642361, HBD, MT-ND2, C14ORF56, BTF3, PABPC4, RPL34, VMP1, ANKRD36B, EEF1A1, GOLGB1, TIA1, B2M, PELI2, NBPF9, CHSY1, SNHG32, NEK7,
PIP4K2A, XIST, PTGES3, RPS8, GNG10, PARK7, AGL, MTCH1, ZNF420, TOPBP1, ATP5MG, EIF4A2, CLIC1, YTHDF3, RPL24, EEF1G, RPL15, HMGN3, RPS3A, GMNN, GPX1, MT-ND3, BTAF1, TIPE1, PIM1,
TMA7, ACYP1

Down-regulated or lower (172):
ADPRS, AHCY, AKR1B1, ALG6, ARSA, ATP5F1B, ATP5F1D, ATP6V0D1, ATXN10, BASP1, BLOC1S2, BUD13, C12orf75, C1orf162, C1QBP, C4orf46, CALM3, CCDC47, CCDC86, CCNA2, CD69, CDC42SE1, CDC7, CDKN2AIP, CEBPA,
CENPK, CEP55, CHAC2, CHUK, CLC, CNOT11, COPG1, CRY1, CRYZ, CTBP1, CTR9, DBF4, DDX19A, DIS3L, DPAGT1, EBNA1BP2, EIF1AY, EIF4A3, ELOVL6, FABP5, FAIM, FASTKD3, FOXM1, GARS1, GAS2,
GEMIN5, GMPR2, GNL3, GOT2, GPAT3, HDHD5, HK2, IARS2, IDH3B, IFITM1, IGHG2, IL21R-AS1, LOC100505656, LOC100507328, LOC100508591, LOC100509558, LOC93622, LURAP1, MCM5, MCUR1, METTL18, MIR17HG, MIX23, MLLT11, MORF4,
MRFAP1L1, MRM3, MRPL13, MRPL16, MRPL27, MRPS30, MSH2, MZT1, NAA10, NAA40, NANP, NDUFB3, NDUFV2, NOG, NUS1, OIP5, OR7E35P, PDCL, PELP1, PFAS, PFKFB3, PFN1, PIGW, PLAC8, POGLUT2,
POLA1, POLE3, PRDX1, PUS7, RAB12, RAB34, RAB5IF, RAB9A, RARS1, RASSF3, RCN2, RCSD1, RGS19, RIOX1, RNF149, RPIA, RRS1, S100A4, SAC3D1, SCAMP1-AS1, SEC13, SERINC1, SF3A3, SHMT2, SHOC2,
SLC19A2, SLC22A4, SLC25A32, SLC35B2, SLC35F2, SLC5A6, SLIRP, SMS, SNRPF, SPNS2, SRM, SRRM1, SRSF9, SUCLA2, TCEAL8, THOC3, TMEM109, TMEM147, TMEM185B, TMEM203, TMX2, TPI1, TPX2, TRIAP1, TRIM47,
TRIP13, TTLL12, TUBA4A, TUFM, TYW3, UGDH, UHRF1, UNC50, UNG, UQCRC1, UQCRFS1, UQCRQ, VAT1, VDAC1, VPS4A, WDR43, WSB2, ZBTB2, ZMPSTE24, ZMYND19, ZNG1A, ZNG1F
